Silenced gene: H2BC7
Species: Homo sapiens
Database: CM4AI KOLF21J CRISPRi Gene Perturbation Atlas, Harmonizome

Up-regulated genes (223):
CYP1A1, PRELP, KCNH5, CMTM5, ACSL1, OBSL1, HAMP, AKR7L, ANKRD42, CYP4F22, RAVER2, SMR3B, DPAGT1, MFSD2A, OR13G1, RSPH4A, TBX1, ATP6V0B, CLDN24, NKX6-2, SKP2, SUGP1, REELD1, TFCP2L1, PHF20,
PLA2G2C, H1-8, TMIGD3, FCF1, RHOXF2B, ZEB2, DGAT2L6, SMIM19, NNT, ANKRD52, CFAP65, KCNH1, ARRDC5, CHAF1A, UROC1, GPR33, FXYD2, REP15, CCN5, BTG1, PRSS38, CEP41, GPALPP1, OLAH, LCN1,
DMRTC1B, SYTL3, MYBPC3, TRIM55, MYO7B, OLIG1, ZNF474, C16orf78, ECT2, TRAM1L1, ITK, MMP20, ITIH6, GUCY1A1, POLA1, DRD1, IDI2, MAGED4B, AQP6, CXXC1, TSSK6, STOML3, EPCIP, GALR3, ZNF732,
PAX9, F7, RHCG, PKD1L1, ASB17, SLIT3, TMEM130, PAFAH2, ATOH7, CPA5, TRHR, RPL24, DNAJC5G, RFX6, GLRB, OR14A16, TNFAIP2, TMEM71, HGD, SOST, PDE6C, OPN1SW, KBTBD13, APOH, LITAFD,
FAM25A, COL15A1, NTN5, OR5H2, C1GALT1C1L, CABP5, ALX4, DRD4, ZDHHC2, SIX6, PRXL2A, CLDN2, PLA2G4D, TIGIT, ITPRIP, ZNF304, VIT, FATE1, SLC1A1, EIF4E1B, EYA2, DGKZ, MR1, COLEC10, KCNA3,
MIA, SPINT4, UPK3BL2, MAP3K19, C2orf66, PRG2, TPPP, WDFY3, FOXI2, TRAPPC2, SLC18A1, DPPA3, CTXN3, CDCP2, PLVAP, DIRAS2, ERVV-1, INTS6L, APPL1, TMPRSS11D, APOBEC3D, VXN, ZC3H3, IL1A, PTGS2,
ICAM4, ZC3H11C, GSR, TPD52L2, DNAH8, SCGB1A1, HES7, THTPA, ZGLP1, UBQLNL, IL6, SPAAR, ALOX5AP, NDUFC2, KHDC1L, SPDEF, NPIPA8, S100A5, CEP89, CHST5, S100A1, DIPK2A, GSTM5, NLRP3, MZF1,
PRDM1, CSH2, CPN2, CACNA1S, APOBEC3A, WNT4, BOLL, NTSR1, SKAP1, CDKN2C, CPM, PCDHAC2, MRLN, TMED4, AOC2, GNAT3, TRABD2B, ACKR2, TRIM31, MBNL2, INSYN1, MACO1, DHRS7C, TCEAL4, ACSM5,
IQCF1, C1QTNF9B, NFE2L2, ZSWIM8, TBX18, TMEM176B, RPL38, PTP4A1, SLC46A3, DYDC1, BTC, ACTMAP, NACA2, NDUFS6, C11orf96, VCAM1, SLC22A13, IMPG2, FGG, KIAA1549L, GTPBP8, CBR3, TMEM275
